Organism: Homo sapiens
Source: Harmonizome dataset NIBR DRUG-seq U2OS MoA Box Gene Expression Profiles
Set type: drug perturbation
Association: gene-drug perturbation associations by differential expression of gene following drug perturbation
Measurement: gene expression by RNA-seq

Increased expression (8):
RPL31, TMSB10, RPS13, ERVW-1, XAGE1A, RPL22, TMA7, RPL19

Decreased expression (2):
UBE2C, CNPY4

Set: BE-51-JY70_1uM
Dose=1uM, Dutacatib, Cathepsin K Inhibitors targeting CTSK (Novartis, 11560842)
Link: https://pubchem.ncbi.nlm.nih.gov/compound/11560842
